Organism: Homo sapiens
Source: Harmonizome dataset LINCS L1000 CMAP Signatures of Differentially Expressed Genes for Small Molecules
Set type: small molecule perturbation
Association: gene-small molecule associations by differential expression of gene following small molecule perturbation
Measurement: gene expression by L1000 assay

Increased expression (121):
1060P11.3, ADAMTS1, APOLD1, ARHGAP29, ARID5B, ATF3, BHLHE40, BTG1, BTG2, CCN1, CCNE2, CCNL1, CD55, CD69, CDK7, CDKN1A, CEMIP2, CH25H, CLU, CXCL2, CXCL8, DDB2, DDIT3, DDIT4, DHRS2,
DLC1, DNAJB1, DNAJB2, DUSP1, DUSP10, DUSP14, DUSP5, EFNA1, EFNB2, EGR1, EGR2, EGR3, EMP1, EPHA4, F2RL1, F3, FAS, FHL2, FOS, FOSB, FOSL2, GADD45A, GADD45B, GCH1, GDF15,
GEM, GPRC5A, H1-0, HBEGF, HMGCS1, IER2, IER3, IER5, IGF1R, IL6, INHBA, IRS2, JUN, JUNB, JUND, KLF10, KLF4, KLF6, KLF9, LDLR, LIF, LXN, MAFF, MAN1A1, MCL1,
MXRA5, MYB, MYC, NFKBIA, NNMT, NR4A1, NR4A2, NR4A3, ODC1, PDGFRL, PHLDA2, PLAU, PLK2, PMAIP1, PNP, PPP1R15A, PTGS2, PTP4A1, RARRES1, RCAN1, RGS1, RGS2, RHOB, S100P, SAT1,
SERPINE1, SESN1, SGK1, SIK1, SLC12A2, SLC19A2, SLC20A1, SLC2A3, SRSF7, TAF1D, TCIM, TFF3, TFRC, TIPARP, TJP2, TNFAIP3, TUFT1, TXNL4B, ZFP36, ZNF331, ZNF654

Decreased expression (24):
PFN2, MXRA7, MARCKS, BUB1, DDX17, FOLR1, SLAMF7, TM4SF1, AURKA, GTSE1, IGKV1-5, NES, HNMT, TOP2A, PLK1, IDO1, TUBB, CCNA2, KIF20A, ANP32A, CLC, YWHAE, UBE2C, CCNF

Set: BRD-A82371568_-666_A375_6.0_h_10.0_um
